# CPC014 MCF7 6H-hy-10459-10.0

Organism: Homo sapiens
Source: Enrichr library LINCS L1000 Chem Pert
Set type: genes differentially expressed after treatment with a drug or compound
Resource: https://clue.io/

Up-regulated or higher (123):
- ACAA2 (acetyl-CoA acyltransferase 2)
- C2CD2L (C2CD2 like)
- AGER (advanced glycosylation end-product specific receptor)
- GPRASP3 (G protein-coupled receptor associated sorting protein family member 3)
- COPE (coat protein complex I subunit epsilon)
- SLC39A4 (solute carrier family 39 member 4)
- IFT20 (intraflagellar transport 20)
- NUDT2 (nudix hydrolase 2)
- ARHGAP22 (Rho GTPase activating protein 22)
- CASQ2 (calsequestrin 2)
- RGS9 (regulator of G protein signaling 9)
- CYP1A2 (cytochrome P450 family 1 subfamily A member 2)
- IGSF3 (immunoglobulin superfamily member 3)
- KDM4A (lysine demethylase 4A)
- BRD4 (bromodomain containing 4)
- CCND2 (cyclin D2)
- GPR85 (G protein-coupled receptor 85)
- ATP6V0A1 (ATPase H+ transporting V0 subunit a1)
- MAB21L1 (mab-21 like 1)
- KRT5 (keratin 5)
- GSTK1 (glutathione S-transferase kappa 1)
- MLNR (motilin receptor)
- SPIDR (scaffold protein involved in DNA repair)
- NEU2 (neuraminidase 2)
- ADAM17 (ADAM metallopeptidase domain 17)
- CMTM6 (CKLF like MARVEL transmembrane domain containing 6)
- DDX28 (DEAD-box helicase 28)
- OAS2 (2'-5'-oligoadenylate synthetase 2)
- G3BP2 (G3BP stress granule assembly factor 2)
- HUS1 (HUS1 checkpoint clamp component)
- PGD (phosphogluconate dehydrogenase)
- EID1 (EP300 interacting inhibitor of differentiation 1)
- CHMP7 (charged multivesicular body protein 7)
- DICER1 (dicer 1, ribonuclease III)
- COPZ1 (coat protein complex I subunit zeta 1)
- ASCC1 (activating signal cointegrator 1 complex subunit 1)
- ABCF2 (ATP binding cassette subfamily F member 2)
- CPSF7 (cleavage and polyadenylation specific factor 7)
- IFT81 (intraflagellar transport 81)
- COX7C (cytochrome c oxidase subunit 7C)
- TM9SF1 (transmembrane 9 superfamily member 1)
- KCNA3 (potassium voltage-gated channel subfamily A member 3)
- IFNW1 (interferon omega 1)
- NR3C1 (nuclear receptor subfamily 3 group C member 1)
- TSSK2 (testis specific serine kinase 2)
- CCL18 (C-C motif chemokine ligand 18)
- MPP3 (MAGUK p55 scaffold protein 3)
- ASS1 (argininosuccinate synthase 1)
- ULK2 (unc-51 like autophagy activating kinase 2)
- AGRN (agrin)
- NR2F6 (nuclear receptor subfamily 2 group F member 6)
- WFDC8 (WAP four-disulfide core domain 8)
- ENTPD7 (ectonucleoside triphosphate diphosphohydrolase 7)
- NUP42 (nucleoporin 42)
- DPT (dermatopontin)
- TG (thyroglobulin)
- IGFALS (insulin like growth factor binding protein acid labile subunit)
- BCKDHB (branched chain keto acid dehydrogenase E1 subunit beta)
- DOCK9 (dedicator of cytokinesis 9)
- DTX2 (deltex E3 ubiquitin ligase 2)
- CAPN10 (calpain 10)
- CLOCK (clock circadian regulator)
- PRKCI (protein kinase C iota)
- APOBEC3A (apolipoprotein B mRNA editing enzyme catalytic subunit 3A)
- CAMK2B (calcium/calmodulin dependent protein kinase II beta)
- ADCYAP1 (adenylate cyclase activating polypeptide 1)
- ITCH (itchy E3 ubiquitin protein ligase)
- P2RY2 (purinergic receptor P2Y2)
- ZBTB24 (zinc finger and BTB domain containing 24)
- BCL6 (BCL6 transcription repressor)
- NR4A3 (nuclear receptor subfamily 4 group A member 3)
- GJB5 (gap junction protein beta 5)
- TGFB2 (transforming growth factor beta 2)
- ASAP2 (ArfGAP with SH3 domain, ankyrin repeat and PH domain 2)
- TAFAZZIN (tafazzin, phospholipid-lysophospholipid transacylase)
- IER3IP1 (immediate early response 3 interacting protein 1)
- PHC1 (polyhomeotic homolog 1)
- CRYGB (crystallin gamma B)
- ITGB4 (integrin subunit beta 4)
- RADX (RPA1 related single stranded DNA binding protein, X-linked)
- APOBEC3B (apolipoprotein B mRNA editing enzyme catalytic subunit 3B)
- IGF2R (insulin like growth factor 2 receptor)
- IDH3G (isocitrate dehydrogenase (NAD(+)) 3 non-catalytic subunit gamma)
- COLGALT2 (collagen beta(1-O)galactosyltransferase 2)
- ALPG (alkaline phosphatase, germ cell)
- HAX1 (HCLS1 associated protein X-1)
- APOA1 (apolipoprotein A1)
- CD55 (CD55 molecule (Cromer blood group))
- ANGEL2 (angel homolog 2)
- ABCC3 (ATP binding cassette subfamily C member 3)
- KNL1 (kinetochore scaffold 1)
- KCNQ2 (potassium voltage-gated channel subfamily Q member 2)
- HNRNPA3 (heterogeneous nuclear ribonucleoprotein A3)
- EDNRB (endothelin receptor type B)
- KCNJ3 (potassium inwardly rectifying channel subfamily J member 3)
- ARHGAP19 (Rho GTPase activating protein 19)
- MAPRE3 (microtubule associated protein RP/EB family member 3)
- ZNF148 (zinc finger protein 148)
- TMEM62 (transmembrane protein 62)
- ASRGL1 (asparaginase and isoaspartyl peptidase 1)
- CFH (complement factor H)
- C1orf56 (chromosome 1 open reading frame 56)
- F3 (coagulation factor III, tissue factor)
- TBC1D1 (TBC1 domain family member 1)
- NR3C2 (nuclear receptor subfamily 3 group C member 2)
- PTMA (prothymosin alpha)
- CPNE6 (copine 6)
- CYBB (cytochrome b-245 beta chain)
- IL22RA1 (interleukin 22 receptor subunit alpha 1)
- TP53AIP1 (tumor protein p53 regulated apoptosis inducing protein 1)
- ATXN10 (ataxin 10)
- PTPRC (protein tyrosine phosphatase receptor type C)
- CLDN7 (claudin 7)
- DPM2 (dolichyl-phosphate mannosyltransferase subunit 2, regulatory)
- ANGPT2 (angiopoietin 2)
- ERAL1 (Era like 12S mitochondrial rRNA chaperone 1)
- IQCC (IQ motif containing C)
- HBB (hemoglobin subunit beta)
- JUN (Jun proto-oncogene, AP-1 transcription factor subunit)
- ATP6V0E1 (ATPase H+ transporting V0 subunit e1)
- BAHCC1 (BAH domain and coiled-coil containing 1)
- TAF1D (TATA-box binding protein associated factor, RNA polymerase I subunit D)
- ERG (ETS transcription factor ERG)

Down-regulated or lower (277):
ABCA5, ABCA6, ABCD2, ABCF1, ABLIM1, ACADL, ACAT1, ACRV1, ACTB, ACVR2B, ADAM11, ADCK2, ADCY2, ADGRL4, ADH5, ADORA1, ADSL, AGK, AGRP, AKAP13, ALDOC, ALKBH1, ANGPTL2, ANKRD10, ANKRD27,
ANKRD36BP2, ANO2, ANXA5, AOC4P, AOX1, APLP2, AQP1, AQP3, AQP4, ARG2, ARHGAP25, ARHGAP32, ARHGAP44, ARIH2, ARL4D, ARSL, ART1, ASB1, ASMT, ASMTL-AS1, ATG4B, ATG9A, ATP2A3, ATP2C1, ATP6AP2,
ATP6V1D, ATP9A, AUH, AURKB, AVPR1A, B3GALNT1, B3GNT1, B4GALT1, BABAM2, BAD, BASP1, BBS9, BLOC1S1, BNIP3L, BSPRY, C3, CA12, CACNA1I, CACNB3, CALCA, CALU, CAMK1G, CAMK2B, CAMKK2, CASP10,
CAT, CBR3, CCN2, CCNA1, CCND3, CCNT2, CCR2, CCT8, CD180, CD2BP2, CD3G, CD4, CD47, CD6, CD80, CD86, CDC42BPA, CDH1, CDKN1C, CELF2, CEP112, CHD3, CHI3L1, CHIC2, CHTOP,
CKB, CLINT1, CNIH1, COL9A2, COPS7A, CPSF1, CREBBP, CREBZF, CSF3, CSH1, CSN3, CSNK2A1, CSTB, CTF1, CTRL, CTSD, CYLD, CYP27B1, CYP4A11, CYP7B1, CYRIA, DAAM1, DAP, DAXX, DCAF8,
DCLK2, DDR1, DDX19A, DDX4, DEPDC5, DHX34, DIAPH3, DICER1, DLEU1, DMAC2L, DNAAF2, DNAJA3, DNALI1, DOK5, ECH1, EDNRB, EED, EEF1D, EEF1E1, EGFR, EIF2B1, ELF5, ERAP1, ESR1, FAM13A,
FAM149B1, FAM162A, FBRS, FBXL12, FCGBP, FERMT2, FFAR2, FFAR3, FGF6, FGFR2, FKBP4, FKBP8, FKSG49, FLNB, FLT3LG, FMNL1, FOXA2, FOXC2, FOXH1, FTCD, FUT3, GALNT2, GFER, GGA1, GGTLC2,
GJB1, GJC2, GLG1, GNA12, GNAL, GNAS, GNL2, GNPDA1, GOLGA2, GOSR1, GOSR2, GPKOW, GPM6B, GPR31, GPR37L1, GPX7, GRAMD1C, GSK3A, GUCA1A, GUCA2B, HADHA, HAMP, HAND2, HDGFL3, HEBP1,
HEG1, HEMK1, HESX1, HFE, HIF1AN, HIKESHI, HLA-B, HLA-C, HLA-E, HLTF, HOPX, HOXD10, HROB, HSPH1, HTATSF1, ICAM1, ICAM3, IGHM, IPO13, JADE2, KCNH1, KHDC4, KIF14, KLF9, KLHL21,
KXD1, LIPA, LPGAT1, MAP2K5, MAP3K4, METRN, MNAT1, MYRF, NNT, NOSIP, NOTCH1, NUP93, NUSAP1, OPLAH, OSGIN1, OXA1L, PAK6, PCM1, PFKL, PHGDH, PLAAT1, PLSCR3, PLSCR4, PPP1R14B, PSMD2,
PSPH, PTK2B, PUM2, RAB3GAP1, REG1CP, RFC2, RFX1, RPN1, RXYLT1, SFN, SGCB, SKIC2, SLC19A4P, SLC35A1, SORBS3, SPAG7, SPOCK3, STAT3, STAT5B, TASOR2, TIMP2, TMCO1, TMEM97, TSR3, USP14,
WASHC5, ZNF586
